Gene list: Clonidine (hydrochloride)_SW48
Species: Homo sapiens
Database: Harmonizome dataset Tahoe Therapeutics Tahoe 100M Perturbation Atlas
Description: Clonidine (hydrochloride) perturbation in SW48 cell line (Tahoe Therapeutics)
Set type: drug perturbation
Association: gene-drug perturbation associations by differential expression of gene following drug perturbation
Measurement: gene expression by RNA-seq

Increased expression (100):
FAT1, ANXA1, DSPP, RAD51B, NCEH1, LMO7, MYH9, EGFR, IMMP2L, NAALADL2, LAMA4, ITGB1, RPL3, SORL1, LAMC2, HSPA8, HNRNPA2B1, YWHAZ, SEPTIN9, DCBLD2, DOCK5, ITPRID2, BCL2L1, EHBP1, CTSB,
VCL, OSBPL10, CPOX, SLC12A2, LAMB3, H1-4, EPHA2, NTSR1, FHL2, FBXL17, DST, ATXN1, CLDND1, RPS2, PPP3CA, ARHGEF10, GCLC, ZBTB20, MYOF, SERINC5, SRRM2, MBNL1, PRELID2, MACROD2, SPTAN1,
IER2, H1-2, PDE4D, PATJ, ADGRA3, PLAUR, PRKN, RPL4, YME1L1, RSL1D1, ATL2, SYNE2, ZNF146, SAMD5, SLC30A10, SMARCC2, RPL41, TTC17, DOCK1, DSG2, EFNA5, PPP1R15A, PYGL, MBD5, CEP290,
TENM3, SPTLC2, DPY19L1, EFNB2, TRIM44, FTO, TPT1, KLC1, MPP2, HDAC4, NOLC1, ECT2, SAMD12, SAMD4A, GOLGB1, NUMA1, SFTPA2, GNAT3, ARRDC3, CALM2, TES, EVA1C, NT5E, EXOC4, TPI1

Decreased expression (100):
- GAPDH (glyceraldehyde-3-phosphate dehydrogenase)
- PTMA (prothymosin alpha)
- EEF2 (eukaryotic translation elongation factor 2)
- GPRC5A (G protein-coupled receptor class C group 5 member A)
- TMSB10 (thymosin beta 10)
- FRAS1 (Fraser extracellular matrix complex subunit 1)
- MGAT5 (alpha-1,6-mannosylglycoprotein 6-beta-N-acetylglucosaminyltransferase)
- HSP90AB1 (heat shock protein 90 alpha family class B member 1)
- ACTG1 (actin gamma 1)
- EGR1 (early growth response 1)
- UBC (ubiquitin C)
- PCBP2 (poly(rC) binding protein 2)
- NDRG1 (N-myc downstream regulated 1)
- MARK3 (microtubule affinity regulating kinase 3)
- GOLGA4 (golgin A4)
- P4HA1 (prolyl 4-hydroxylase subunit alpha 1)
- RPS27A (ribosomal protein S27a)
- AREG (amphiregulin)
- SCD (stearoyl-CoA desaturase)
- HILPDA (hypoxia inducible lipid droplet associated)
- RPS6 (ribosomal protein S6)
- HSP90AA1 (heat shock protein 90 alpha family class A member 1)
- RPL5 (ribosomal protein L5)
- COG5 (component of oligomeric golgi complex 5)
- RREB1 (ras responsive element binding protein 1)
- RBM25 (RNA binding motif protein 25)
- ZFP36L1 (ZFP36 like 1 zinc finger CCCH-type)
- P4HB (prolyl 4-hydroxylase subunit beta)
- POLR2A (RNA polymerase II subunit A)
- HSPA5 (heat shock protein family A (Hsp70) member 5)
- ESYT2 (extended synaptotagmin 2)
- PHLDA1 (pleckstrin homology like domain family A member 1)
- RPL37A (ribosomal protein L37a)
- TAF1D (TATA-box binding protein associated factor, RNA polymerase I subunit D)
- S100A6 (S100 calcium binding protein A6)
- HSP90B1 (heat shock protein 90 beta family member 1)
- RPS29 (ribosomal protein S29)
- AGAP1 (ArfGAP with GTPase domain, ankyrin repeat and PH domain 1)
- IER3 (immediate early response 3)
- LDHA (lactate dehydrogenase A)
- WAC (WW domain containing adaptor with coiled-coil)
- ERO1A (endoplasmic reticulum oxidoreductase 1 alpha)
- FTH1 (ferritin heavy chain 1)
- SBF2 (SET binding factor 2)
- RAB6A (RAB6A, member RAS oncogene family)
- CNOT1 (CCR4-NOT transcription complex subunit 1)
- ENO1 (enolase 1)
- SETD5 (SET domain containing 5)
- BIRC6 (baculoviral IAP repeat containing 6)
- KMT2E (lysine methyltransferase 2E (inactive))
- POTEF (POTE ankyrin domain family member F)
- RCOR1 (REST corepressor 1)
- ITGB4 (integrin subunit beta 4)
- PPP2R2A (protein phosphatase 2 regulatory subunit Balpha)
- RPS8 (ribosomal protein S8)
- RPL35A (ribosomal protein L35a)
- RPS3 (ribosomal protein S3)
- ZNF207 (zinc finger protein 207)
- RPS6KA5 (ribosomal protein S6 kinase A5)
- RAB7A (RAB7A, member RAS oncogene family)
- RPS24 (ribosomal protein S24)
- EZR (ezrin)
- PUM2 (pumilio RNA binding family member 2)
- TOP1 (DNA topoisomerase I)
- BRWD1 (bromodomain and WD repeat domain containing 1)
- SREBF2 (sterol regulatory element binding transcription factor 2)
- MTDH (metadherin)
- HMGA1 (high mobility group AT-hook 1)
- ANXA11 (annexin A11)
- ASNS (asparagine synthetase (glutamine-hydrolyzing))
- FERMT1 (FERM domain containing kindlin 1)
- KHDRBS1 (KH RNA binding domain containing, signal transduction associated 1)
- KDM4B (lysine demethylase 4B)
- SCFD1 (sec1 family domain containing 1)
- IGF2 (insulin like growth factor 2)
- NEMF (nuclear export mediator factor)
- HSPA9 (heat shock protein family A (Hsp70) member 9)
- KMT2C (lysine methyltransferase 2C)
- RPS25 (ribosomal protein S25)
- FHIP1A (FHF complex subunit HOOK interacting protein 1A)
- UBA6 (ubiquitin like modifier activating enzyme 6)
- NAV2 (neuron navigator 2)
- ATP5F1B (ATP synthase F1 subunit beta)
- RPL9 (ribosomal protein L9)
- ANXA2 (annexin A2)
- UBE2D3 (ubiquitin conjugating enzyme E2 D3)
- RBM33 (RNA binding motif protein 33)
- ANKRD12 (ankyrin repeat domain 12)
- MSI2 (musashi RNA binding protein 2)
- CBX3 (chromobox 3)
- RBM39 (RNA binding motif protein 39)
- S100A10 (S100 calcium binding protein A10)
- DDX56 (DEAD-box helicase 56)
- FMNL2 (formin like 2)
- STRN3 (striatin 3)
- DDX17 (DEAD-box helicase 17)
- RPL36 (ribosomal protein L36)
- GSK3B (glycogen synthase kinase 3 beta)
- HDAC2 (histone deacetylase 2)
- IGFBP3 (insulin like growth factor binding protein 3)
